# AA-01-PS31_1uM

Organism: Homo sapiens
Source: Harmonizome dataset NIBR DRUG-seq U2OS MoA Box Gene Expression Profiles
Set type: drug perturbation
Association: gene-drug perturbation associations by differential expression of gene following drug perturbation
Measurement: gene expression by RNA-seq

Dose=1uM, US10336774, Example 52, SHP2 allosteric inhibitor targeting PTPN11 (Novartis, 118247752)

Increased expression (2):
- ANXA2 (annexin A2)
- RPS11 (ribosomal protein S11)

Decreased expression (1):
VGF

Link: https://pubchem.ncbi.nlm.nih.gov/compound/118247752
